GSE165647_5_v_4_cry2_mouse
Mus musculus (genes given as human orthologs), Harmonizome dataset RummaGEO Gene Perturbation Signatures

sample empty vector control high density âx80x93 biological replicate mefs /variation stable overexpression c myc 500 cells/well mouse embryonic fibroblasts vs sample cry2 f428d low density âx80x93 biological replicate mefs /variation stable overexpression c myc 150 cells/well mouse embryonic fibroblasts (RummaGEO, )

Study: GSE165647
Link: https://rummageo.com/term-search?q=GSE165647
Set type: gene perturbation
Association: gene-gene perturbation associations by differential expression of genes across RNA-seq samples from NCBI GEO
Measurement: gene expression by RNA-seq

Increased expression (35):
A3GALT2, AKR1D1, BDH1, CAP1, CATSPERQ, CD24, CD9, CRCT1, CRY2, FKBP10, GTF2A1L, KIRREL3, KLF2, KRIT1, LECT2, LIAT1, LOXL4, LRRC31, MACC1, MACROH2A2, MAN2A1, MS4A15, NECAB1, NLGN3, ODF4,
PIK3CD, RASSF5, RHOB, S100A1, SCN1B, SLC39A7, SLC66A3, TUSC3, WFS1, ZFPM2

Decreased expression (30):
- ARHGAP20 (Rho GTPase activating protein 20)
- ARL5A (ARF like GTPase 5A)
- BHLHE40 (basic helix-loop-helix family member e40)
- CASP8 (caspase 8)
- CNIH3 (cornichon family AMPA receptor auxiliary protein 3)
- EFS (embryonal Fyn-associated substrate)
- ETV1 (ETS variant transcription factor 1)
- GCKR (glucokinase regulator)
- HAAO (3-hydroxyanthranilate 3,4-dioxygenase)
- KBTBD11 (kelch repeat and BTB domain containing 11)
- KCNK5 (potassium two pore domain channel subfamily K member 5)
- MVB12B (multivesicular body subunit 12B)
- NXPH4 (neurexophilin 4)
- PABIR2 (PABIR family member 2)
- PCDHA3 (protocadherin alpha 3)
- PGAP2 (post-GPI attachment to proteins 2)
- PRDM8 (PR/SET domain 8)
- PRICKLE2 (prickle planar cell polarity protein 2)
- RRP1 (ribosomal RNA processing 1)
- SALL2 (spalt like transcription factor 2)
- SEPTIN9 (septin 9)
- SH2D3C (SH2 domain containing 3C)
- SSX2IP (SSX family member 2 interacting protein)
- STOM (stomatin)
- SYPL2 (synaptophysin like 2)
- TDRD12 (tudor domain containing 12)
- TDRKH (tudor and KH domain containing)
- TNFRSF8 (TNF receptor superfamily member 8)
- TRMT1L (tRNA methyltransferase 1L)
- VAMP5 (vesicle associated membrane protein 5)
